Gene set: CRCGN017_MCF10A.TP53.M_24H:C03
Species: Homo sapiens
Database: Harmonizome dataset Carcinogenome Chemical Perturbation Carcinogenicity Signatures
Description: 3,3'-diindolylmethane 11.11 um perturbation at 24 h in MCF10A.TP53.M (Carcinogenome)
Set type: small molecule perturbation
Association: gene-small molecule perturbation associations by differential expression of gene following small molecule perturbation
Measurement: gene expression by L1000 assay

Increased expression (4):
TIPARP, DENND2D, PLEKHJ1, MELK

Decreased expression (15):
HAT1 LAP3 GRWD1 ATF5 HOXA5 NR2F6 STMN1 RGS2 RALGDS REEP5 CYBRD1 TEAD4 RAD51C LHX6 SLC25A12
